Gene set: LRP2
Species: Homo sapiens
Database: Harmonizome dataset LINCS L1000 CMAP CRISPR Knockout Consensus Signatures
Description: low density lipoprotein receptor-related protein 2. The protein encoded by this gene, low density lipoprotein-related protein 2 (LRP2) or megalin, is a multi-ligand endocytic receptor that is expressed in many different tissues but primarily in absorptive epithilial tissues such as the kidney. This glycoprotein has a large amino-terminal extracellular domain, a single transmembrane domain, and a short carboxy-terminal cytoplasmic tail. The extracellular ligand-binding-domains bind diverse macromolecules including albumin, apolipoproteins B and E, and lipoprotein lipase. The LRP2 protein is critical for the reuptake of numerous ligands, including lipoproteins, sterols, vitamin-binding proteins, and hormones. This protein also has a role in cell-signaling; extracellular ligands include parathyroid horomones and the morphogen sonic hedgehog while cytosolic ligands include MAP kinase scaffold proteins and JNK interacting proteins. Recycling of this membrane receptor is regulated by phosphorylation of its cytoplasmic domain. Mutations in this gene cause Donnai-Barrow syndrome (DBS) and facio-oculoacoustico-renal syndrome (FOAR).[provided by RefSeq, Aug 2009] (NCBI Entrez Gene Database, 4036)
Link: https://ncbi.nlm.nih.gov/gene/4036
Set type: gene perturbation
Association: gene-gene associations by differential expression of gene A following perturbation of gene B
Measurement: gene expression by L1000 assay

Increased expression (249):
MEF2C, CFB, CYP4B1, ADGRG2, HSPA1A, PTGS2, DCLK1, GPRC5A, CPB1, KRT18, HSPB8, AQP3, CITED2, BASP1, MICAL2, SLC38A1, PCSK6, IFI6, ADGRF5, PLIN2, ASS1, YTHDF1, FOLR1, CHI3L1, S100A8,
TIMP1, SLC7A8, KRT17, NR4A2, CACNA2D2, LSM5, TLCD3A, TBC1D9, FAM13A, CD55, NXN, TMSB15A, CD320, ADIRF, MNAT1, DAPK1, SH3BGRL3, SNAP25, RGS4, S100A2, LY6E, RABGAP1L, OLFM1, TPSAB1, PLAAT3,
DACH1, NNMT, HMOX1, CXCL9, RPS27L, TENT5A, ASPN, TXNDC9, RCAN2, RBPMS, CASP10, PRKCI, ID1, PFDN4, CXCL2, DOCK9, NPC1, NEFM, RBFOX1, ELN, CXADR, SLC39A8, GPNMB, PPP1R3C, QSOX1,
TM4SF1, WARS1, LDOC1, DUSP7, LIMCH1, BDNF, LYPD1, CRABP2, BRD2, NEFH, CEACAM6, FBLN1, ADCY9, DMBT1, MSLN, SCARB2, FRS2, ALDH1A1, SLCO3A1, PCNA, TRIB3, TCIM, CP, NDNF, SYNE1,
MECOM, LMO2, TGFB1, TFPI2, SIX1, NUAK1, CHAC1, FRY, PLD3, RYR1, RIT1, PLXNC1, WFDC2, BTG3, CPM, NRGN, ARHGAP29, PLBD1, SFTPD, DHCR24, KLF5, FLRT3, H2BC5, HECA, TAP1,
BGN, SERPINI1, SLPI, ZNF532, ARG2, CSF3R, MN1, SEMA3F, CXCL13, PDGFC, CTH, ELMO1, NELL2, PRKCZ, GAREM1, MRPS30, ASNS, GABARAPL1, IFITM1, HOXD1, MCUR1, APOLD1, PAK1, CLCN4, HAUS3,
HMGN3, PIP, ACTA1, MET, KCTD14, TNNI2, KCNK1, RAB8A, MOSPD1, KLF11, WDTC1, MFAP4, GNAS, PLEKHA5, ZFPM2, COXFA4, CLGN, IFIT3, BCAP31, PCLAF, DYNLL1, WT1, KLHL24, KRAS, GUSB,
ITPR3, TUBA4A, PLXNB2, PLA1A, AGL, FXYD5, DYSF, CHP1, LIMS1, HOXC10, LBH, PSMD2, CSRP1, NCALD, MYLIP, HK2, NIT1, CNPY3, SNAPC5, ANXA4, IRAG2, MYL11, PLXND1, SERPINH1, MLLT3,
SERPING1, TCEAL4, ZBTB16, LAMA5, FUT8, FGF13, GATA2, IFIT2, BST2, PIEZO2, PIGT, NFE2L1, MAST4, PKP4, PLAAT4, AKR1C1, C21orf91, COL11A1, TCEAL9, BRINP1, C4BPA, PTK2, NFYC, CTSA, FCGRT,
ATG2A, ELF4, MRPS2, OSBPL9, G0S2, CDKN1A, NMU, KDR, USP48, FZD10, TSPYL5, HDAC9, EML3, RIN2, PLS3, MNT, ADARB1, ARF3, IFITM2, SKIC2, IDO1, COL2A1, SLC38A2, NUP93

Decreased expression (250):
RPS4Y1, SRPX, FABP7, TUBB2A, PRR7, FCGBP, PUF60, F12, RB1, S100B, RUBCNL, BAALC, MMP12, F3, PCDH9, ASCL1, ZFP36L2, BPGM, SFRP1, CLDN8, PALLD, ALDH1A3, GABRP, SLC4A4, ADAM28,
GPM6B, SATB2, HEY1, PHYH, WASHC4, PLP1, MSX1, PMP2, LY6D, INSM1, ADA, NEBL, PLOD2, MCAM, CAMK2N1, SLC5A6, CXCL12, METRN, TNC, MME, DSP, WWTR1, MEN1, PITX1, PBX3,
SERPINA3, FERMT2, RAB25, CEACAM5, PWP1, SCGB2A1, PTPRZ1, AKR1B10, GREB1, KRT81, IGFBP5, EYA2, COL9A3, OAT, ID4, PDGFRA, PLS1, SRPX2, AKT3, PTCH1, BATF3, LPXN, TRPS1, TFF3, ZNF589,
NT5E, NRCAM, IARS2, CALML5, ASPH, AOC1, PLK1, SELL, AMDHD2, FOXG1, IL17RB, S100A7, S100A10, CD59, PTGER4, MYB, AZIN1, MREG, RPS5, TOMM20, CRYBG1, WNT5A, PRKCA, DDX11, SOX10,
PTHLH, SNCA, COL4A6, CAPN9, GRAMD1C, TARBP1, IGFBP2, PTPRN2, SPOCK1, DNTT, H1-0, PLEKHB1, ENPP2, TMEM158, GFAP, MUC2, TYRP1, ME2, ECI2, CALD1, MATN2, SLC39A14, TAOK3, FGF1, ABAT,
CHPT1, VCAN, LPP, EFEMP1, SELENOP, MAT2A, SCN3A, TRIM9, DIXDC1, GDI2, APLP2, BMP7, PEBP1, TTLL4, AGT, HS3ST1, ABCG2, COL18A1, TOR1A, ACKR3, HLA-DRA, GNG4, BOP1, ITIH2, TUBA1A,
UGT2B28, PTPN7, RHOH, VWA8, CHEK1, ACOX2, IVNS1ABP, CD14, PCSK1N, TTYH1, CLMN, ETFB, PDE8B, PARN, ANXA6, PDCD4, LITAF, CHST2, SORL1, CCDC170, TFDP1, EHBP1, TCAF1, UGT2B15, LCP1,
FGFBP1, EDN3, TICAM1, MAL, ASRGL1, PHLDA2, CA12, TFF1, ANO1, TNFSF4, PYGL, FGB, S100A14, ATP6V0E2, RHCG, EPHB2, CALB1, PFKP, CRIP2, TUBB3, DRC9, SLC2A10, COG2, SPA17, GPM6A,
SRSF6, TMEM267, WNK1, ST14, SIRT3, TCL1A, TMPRSS11E, INHBB, TMEM38B, DMD, SRI, AREG, AP3B1, IGF2BP3, LRIG1, AHNAK2, FUT6, CANX, CPQ, PNMA8A, SPHK1, GPR137B, NQO1, ACTA2, ACSF2,
ATP2B4, EIF1AY, TRAF3IP2, LEFTY1, UBR5, AKAP11, NES, ALDH5A1, GSTT1, MED22, KLK6, CALML3, MOXD1, MT2A, PPP1CC, KLK8, BPHL, B4GALT4, CDH3, CHRDL1, SNCAIP, KRT1, TTC3, DLL3, CD177
